Gene set: BRD-K79235952_ethyl 3-(methylthio)-4-oxo-4,5,6,7-tetrahydrobenzo[c]thiophene-1-carboxylate MAY_1_A375_24.0_h_10.0_um
Species: Homo sapiens
Database: Harmonizome dataset LINCS L1000 CMAP Signatures of Differentially Expressed Genes for Small Molecules
Set type: small molecule perturbation
Association: gene-small molecule associations by differential expression of gene following small molecule perturbation
Measurement: gene expression by L1000 assay

Increased expression (30):
1060P11.3, ADRB2, AKR1C1, AKR1C2, AKR1C3, CD163, CFH, CHI3L1, COXFA4L2, DCN, DKK1, DYRK3, EMP1, FGF13, FRZB, GPM6B, GSTA4, HMOX1, MAGED1, MAOA, MRPS16, NEAT1, NFATC3, PEG10, PLCB1,
PTGDS, RPL27A, RPS11, SLC7A11, TXNRD1

Decreased expression (35):
- BASP1 (brain abundant membrane attached signal protein 1)
- ADAM9 (ADAM metallopeptidase domain 9)
- ANPEP (alanyl aminopeptidase, membrane)
- GAL (galanin and GMAP prepropeptide)
- VCAN (versican)
- PKD2 (polycystin 2, transient receptor potential cation channel)
- RTN2 (reticulon 2)
- GSDME (gasdermin E)
- PPARD (peroxisome proliferator activated receptor delta)
- RPS6KA1 (ribosomal protein S6 kinase A1)
- KRT8 (keratin 8)
- GBP1 (guanylate binding protein 1)
- IGL (immunoglobulin lambda locus)
- IGHM (immunoglobulin heavy constant mu)
- XIST (X inactive specific transcript)
- RGS5 (regulator of G protein signaling 5)
- KRT18 (keratin 18)
- HACD1 (3-hydroxyacyl-CoA dehydratase 1)
- ADAMTS5 (ADAM metallopeptidase with thrombospondin type 1 motif 5)
- WASHC4 (WASH complex subunit 4)
- LOXL2 (lysyl oxidase like 2)
- ANXA3 (annexin A3)
- YTHDF1 (YTH N6-methyladenosine RNA binding protein F1)
- LITAF (lipopolysaccharide induced TNF factor)
- MTCL1 (microtubule crosslinking factor 1)
- TPD52 (tumor protein D52)
- FADS1 (fatty acid desaturase 1)
- CA2 (carbonic anhydrase 2)
- CHST15 (carbohydrate sulfotransferase 15)
- PIK3C2B (phosphatidylinositol-4-phosphate 3-kinase catalytic subunit type 2 beta)
- SLC38A1 (solute carrier family 38 member 1)
- DUOX2 (dual oxidase 2)
- CTBP2 (C-terminal binding protein 2)
- FZD2 (frizzled class receptor 2)
- PDZK1IP1 (PDZK1 interacting protein 1)
